Organism: Homo sapiens
Source: Enrichr library LINCS L1000 Chem Pert
Set type: genes differentially expressed after treatment with a drug or compound
Resource: https://clue.io/

Up-regulated or higher (115):
- TPST2 (tyrosylprotein sulfotransferase 2)
- ASMTL (acetylserotonin O-methyltransferase like)
- H1-2 (H1.2 linker histone, cluster member)
- IFI6 (interferon alpha inducible protein 6)
- TBX3 (T-box transcription factor 3)
- GPRC5A (G protein-coupled receptor class C group 5 member A)
- BEX1 (brain expressed X-linked 1)
- SAT1 (spermidine/spermine N1-acetyltransferase 1)
- ANXA4 (annexin A4)
- CEMIP2 (cell migration inducing hyaluronidase 2)
- IGFBP5 (insulin like growth factor binding protein 5)
- HLA-DQA1 (major histocompatibility complex, class II, DQ alpha 1)
- CD24 (CD24 molecule)
- BASP1 (brain abundant membrane attached signal protein 1)
- DDIT4 (DNA damage inducible transcript 4)
- WIPI1 (WD repeat domain, phosphoinositide interacting 1)
- AGTR1 (angiotensin II receptor type 1)
- KCTD12 (potassium channel tetramerization domain containing 12)
- SRGN (serglycin)
- PYCARD (PYD and CARD domain containing)
- ME1 (malic enzyme 1)
- PPIC (peptidylprolyl isomerase C)
- VCAM1 (vascular cell adhesion molecule 1)
- BNIP3L (BCL2 interacting protein 3 like)
- AAMDC (adipogenesis associated Mth938 domain containing)
- TXNRD1 (thioredoxin reductase 1)
- CPB1 (carboxypeptidase B1)
- GNB5 (G protein subunit beta 5)
- MMP7 (matrix metallopeptidase 7)
- HOXA5 (homeobox A5)
- HBD (hemoglobin subunit delta)
- PALLD (palladin, cytoskeletal associated protein)
- H4C8 (H4 clustered histone 8)
- LRP4 (LDL receptor related protein 4)
- ARHGAP29 (Rho GTPase activating protein 29)
- MARCKSL1 (MARCKS like 1)
- MAPRE2 (microtubule associated protein RP/EB family member 2)
- ABCG1 (ATP binding cassette subfamily G member 1)
- FABP4 (fatty acid binding protein 4)
- TIPARP (TCDD inducible poly(ADP-ribose) polymerase)
- SKAP2 (src kinase associated phosphoprotein 2)
- RARRES1 (retinoic acid receptor responder 1)
- NT5E (5'-nucleotidase ecto)
- TOX3 (TOX high mobility group box family member 3)
- H2BC12 (H2B clustered histone 12)
- H2BC7 (H2B clustered histone 7)
- H2AC6 (H2A clustered histone 6)
- CYP1A1 (cytochrome P450 family 1 subfamily A member 1)
- TNS1 (tensin 1)
- ELOB (elongin B)
- DEFA4 (defensin alpha 4)
- MAOA (monoamine oxidase A)
- PLIN2 (perilipin 2)
- TXNIP (thioredoxin interacting protein)
- SERPINE2 (serpin family E member 2)
- CD55 (CD55 molecule (Cromer blood group))
- HNMT (histamine N-methyltransferase)
- GNS (glucosamine (N-acetyl)-6-sulfatase)
- NEU1 (neuraminidase 1)
- ALOX5AP (arachidonate 5-lipoxygenase activating protein)
- MYO6 (myosin VI)
- TSPAN12 (tetraspanin 12)
- SDC2 (syndecan 2)
- CCDC92 (coiled-coil domain containing 92)
- SMAD3 (SMAD family member 3)
- MS4A1 (membrane spanning 4-domains A1)
- GATA6 (GATA binding protein 6)
- AMIGO2 (adhesion molecule with Ig like domain 2)
- SLC3A1 (solute carrier family 3 member 1)
- DSG2 (desmoglein 2)
- DAB2 (DAB adaptor protein 2)
- CITED2 (Cbp/p300 interacting transactivator with ED-rich tail 2)
- FGFR2 (fibroblast growth factor receptor 2)
- CHGB (chromogranin B)
- SULF1 (sulfatase 1)
- COX7A1 (cytochrome c oxidase subunit 7A1)
- VNN1 (vanin 1)
- MAP1LC3B (microtubule associated protein 1 light chain 3 beta)
- CCDC86 (coiled-coil domain containing 86)
- CXCL13 (C-X-C motif chemokine ligand 13)
- TIMP1 (TIMP metallopeptidase inhibitor 1)
- S100P (S100 calcium binding protein P)
- BTG1 (BTG anti-proliferation factor 1)
- SNX2 (sorting nexin 2)
- ALDOC (aldolase, fructose-bisphosphate C)
- H2BC12L (H2B clustered histone 12 like)
- CYB5A (cytochrome b5 type A)
- H2BC5 (H2B clustered histone 5)
- LGALS1 (galectin 1)
- WASHC4 (WASH complex subunit 4)
- FLRT3 (fibronectin leucine rich transmembrane protein 3)
- GATA3 (GATA binding protein 3)
- HES1 (hes family bHLH transcription factor 1)
- QPCT (glutaminyl-peptide cyclotransferase)
- PIK3R3 (phosphoinositide-3-kinase regulatory subunit 3)
- CFTR (CF transmembrane conductance regulator)
- STXBP1 (syntaxin binding protein 1)
- PHACTR2 (phosphatase and actin regulator 2)
- IFI27 (interferon alpha inducible protein 27)
- NEBL (nebulette)
- GSTM3 (glutathione S-transferase mu 3)
- SFTPC (surfactant protein C)
- APMAP (adipocyte plasma membrane associated protein)
- ZBTB35 (zinc finger and BTB domain containing 35)
- TAX1BP1 (Tax1 binding protein 1)
- LIMCH1 (LIM and calponin homology domains 1)
- LYZ (lysozyme)
- GLRX (glutaredoxin)
- SPINK2 (serine peptidase inhibitor Kazal type 2)
- LIPA (lipase A, lysosomal acid type)
- H2BC21 (H2B clustered histone 21)
- TSC22D3 (TSC22 domain family member 3)
- CYP1B1 (cytochrome P450 family 1 subfamily B member 1)
- POLD4 (DNA polymerase delta 4, accessory subunit)
- IQGAP1 (IQ motif containing GTPase activating protein 1)

Down-regulated or lower (150):
- ALDH3B2 (aldehyde dehydrogenase 3 family member B2)
- AMDHD2 (amidohydrolase domain containing 2)
- ANK3 (ankyrin 3)
- APOA2 (apolipoprotein A2)
- APOBEC3B (apolipoprotein B mRNA editing enzyme catalytic subunit 3B)
- ARHGDIA (Rho GDP dissociation inhibitor alpha)
- ASPM (assembly factor for spindle microtubules)
- ATF1 (activating transcription factor 1)
- AURKB (aurora kinase B)
- AUTS2 (activator of transcription and developmental regulator AUTS2)
- BHLHE41 (basic helix-loop-helix family member e41)
- BRCA1 (BRCA1 DNA repair associated)
- BTG3 (BTG anti-proliferation factor 3)
- C1R (complement C1r)
- C6orf62 (chromosome 6 open reading frame 62)
- CALM3 (calmodulin 3)
- CALML3 (calmodulin like 3)
- CALR (calreticulin)
- CAPN1 (calpain 1)
- CCNA2 (cyclin A2)
- CCND1 (cyclin D1)
- CDCA4 (cell division cycle associated 4)
- CDK1 (cyclin dependent kinase 1)
- CDK2 (cyclin dependent kinase 2)
- CDKN2C (cyclin dependent kinase inhibitor 2C)
- CEACAM5 (CEA cell adhesion molecule 5)
- CEP55 (centrosomal protein 55)
- CHEK1 (checkpoint kinase 1)
- CHI3L1 (chitinase 3 like 1)
- CHL1 (cell adhesion molecule L1 like)
- COL6A1 (collagen type VI alpha 1 chain)
- COL6A2 (collagen type VI alpha 2 chain)
- COPS7A (COP9 signalosome subunit 7A)
- CRYBG1 (crystallin beta-gamma domain containing 1)
- CSRP2 (cysteine and glycine rich protein 2)
- CTSB (cathepsin B)
- CXCL12 (C-X-C motif chemokine ligand 12)
- CXCL14 (C-X-C motif chemokine ligand 14)
- CXCL8 (C-X-C motif chemokine ligand 8)
- DTL (denticleless E3 ubiquitin protein ligase adapter)
- DUSP2 (dual specificity phosphatase 2)
- ECT2 (epithelial cell transforming 2)
- EIF5 (eukaryotic translation initiation factor 5)
- EMP1 (epithelial membrane protein 1)
- ESR1 (estrogen receptor 1)
- EYA2 (EYA transcriptional coactivator and phosphatase 2)
- FABP7 (fatty acid binding protein 7)
- FBLN1 (fibulin 1)
- FGFBP1 (fibroblast growth factor binding protein 1)
- FOXM1 (forkhead box M1)
- GFAP (glial fibrillary acidic protein)
- GGH (gamma-glutamyl hydrolase)
- GINS1 (GINS complex subunit 1)
- GINS2 (GINS complex subunit 2)
- GPM6B (glycoprotein M6B)
- GRK2 (G protein-coupled receptor kinase 2)
- HELLS (helicase, lymphoid specific)
- HLA-DQA1 (major histocompatibility complex, class II, DQ alpha 1)
- HLA-DQB1 (major histocompatibility complex, class II, DQ beta 1)
- HMGCS2 (3-hydroxy-3-methylglutaryl-CoA synthase 2)
- HOXB2 (homeobox B2)
- HOXB7 (homeobox B7)
- HOXC10 (homeobox C10)
- ICAM3 (intercellular adhesion molecule 3)
- IER3 (immediate early response 3)
- IFRD2 (interferon related developmental regulator 2)
- IGKV1-5 (immunoglobulin kappa variable 1-5)
- IGKV3-20 (immunoglobulin kappa variable 3-20)
- IGL (immunoglobulin lambda locus)
- IGLJ3 (immunoglobulin lambda joining 3)
- IL27RA (interleukin 27 receptor subunit alpha)
- INPP4B (inositol polyphosphate-4-phosphatase type II B)
- JADE2 (jade family PHD finger 2)
- JCHAIN (joining chain of multimeric IgA and IgM)
- KIF11 (kinesin family member 11)
- KIF14 (kinesin family member 14)
- KRAS (KRas proto-oncogene, GTPase)
- KRT15 (keratin 15)
- KRT4 (keratin 4)
- KRT5 (keratin 5)
- LEF1 (lymphoid enhancer binding factor 1)
- LMNB1 (lamin B1)
- LPAR1 (lysophosphatidic acid receptor 1)
- MAD2L1 (mitotic arrest deficient 2 like 1)
- MAFF (MAF bZIP transcription factor F)
- MCM5 (minichromosome maintenance complex component 5)
- MDK (midkine)
- MELK (maternal embryonic leucine zipper kinase)
- MREG (melanoregulin)
- MUC16 (mucin 16, cell surface associated)
- MUC4 (mucin 4, cell surface associated)
- MYB (MYB proto-oncogene, transcription factor)
- MYBPC1 (myosin binding protein C1)
- NETO2 (neuropilin and tolloid like 2)
- NIBAN1 (niban apoptosis regulator 1)
- NMU (neuromedin U)
- NR1H2 (nuclear receptor subfamily 1 group H member 2)
- NR2F1 (nuclear receptor subfamily 2 group F member 1)
- NUP62 (nucleoporin 62)
- PBK (PDZ binding kinase)
- PCLAF (PCNA clamp associated factor)
- PDLIM1 (PDZ and LIM domain 1)
- PDLIM4 (PDZ and LIM domain 4)
- PLEKHJ1 (pleckstrin homology domain containing J1)
- PLK1 (polo like kinase 1)
- PLP1 (proteolipid protein 1)
- POLA2 (DNA polymerase alpha 2, accessory subunit)
- POLE2 (DNA polymerase epsilon 2, accessory subunit)
- PPIF (peptidylprolyl isomerase F)
- PRODH (proline dehydrogenase 1)
- PSRC1 (proline and serine rich coiled-coil 1)
- PTN (pleiotrophin)
- RAD51AP1 (RAD51 associated protein 1)
- RCAN1 (regulator of calcineurin 1)
- RRM2 (ribonucleotide reductase regulatory subunit M2)
- S100A2 (S100 calcium binding protein A2)
- SCGB2A1 (secretoglobin family 2A member 1)
- SCP2 (sterol carrier protein 2)
- SERPINA1 (serpin family A member 1)
- SERPINB13 (serpin family B member 13)
- SHCBP1 (SHC binding and spindle associated 1)
- SKP2 (S-phase kinase associated protein 2)
- SLC1A3 (solute carrier family 1 member 3)
- SLC25A14 (solute carrier family 25 member 14)
- SLC7A11 (solute carrier family 7 member 11)
- SMAD1 (SMAD family member 1)
- SORBS3 (sorbin and SH3 domain containing 3)
- SORL1 (sortilin related receptor 1)
- SPC25 (SPC25 component of NDC80 kinetochore complex)
- SPDEF (SAM pointed domain containing ETS transcription factor)
- SPINK5 (serine peptidase inhibitor Kazal type 5)
- SPON1 (spondin 1)
- SPRY2 (sprouty RTK signaling antagonist 2)
- STEAP1 (STEAP family member 1)
- SUV39H1 (SUV39H1 histone lysine methyltransferase)
- TDO2 (tryptophan 2,3-dioxygenase)
- TLK1 (tousled like kinase 1)
- TMPO (thymopoietin)
- TNC (tenascin C)
- TNFRSF21 (TNF receptor superfamily member 21)
- TOP2A (DNA topoisomerase II alpha)
- TPBG (trophoblast glycoprotein)
- TPSAB1 (tryptase alpha/beta 1)
- TRIB3 (tribbles pseudokinase 3)
- TRIP6 (thyroid hormone receptor interactor 6)
- TYMS (thymidylate synthetase)
- WEE1 (WEE1 G2 checkpoint kinase)
- YWHAE (tyrosine 3-monooxygenase/tryptophan 5-monooxygenase activation protein epsilon)
- ZIC1 (Zic family zinc finger 1)
- ZWINT (ZW10 interacting kinetochore protein)

Gene set: LJP007 MCF7 24H-XMD-885-10
